Prestwick-1084
Homo sapiens, DSigDB

Evidence: expression signature from Connectivity Map microarrays

Down in HL60 cells (1):
WSB1

Down in PC3 cells (3):
APP, COPA, SLC16A3

Up in PC3 cells (1):
- H1-3 (H1.3 linker histone, cluster member)
